# GZMA

Organism: Homo sapiens
Source: Harmonizome dataset LINCS L1000 CMAP CRISPR Knockout Consensus Signatures
Set type: gene perturbation
Association: gene-gene associations by differential expression of gene A following perturbation of gene B
Measurement: gene expression by L1000 assay

granzyme A (granzyme 1, cytotoxic T-lymphocyte-associated serine esterase 3). Cytolytic T lymphocytes (CTL) and natural killer (NK) cells share the remarkable ability to recognize, bind, and lyse specific target cells. They are thought to protect their host by lysing cells bearing on their surface 'nonself' antigens, usually peptides or proteins resulting from infection by intracellular pathogens. The protein described here is a T cell- and natural killer cell-specific serine protease that may function as a common component necessary for lysis of target cells by cytotoxic T lymphocytes and natural killer cells. [provided by RefSeq, Jul 2008] (NCBI Entrez Gene Database, 3001)

Increased expression (250):
CARMIL1, XIC, AK4, TNFSF10, SIRT3, IFI44L, IFITM1, SERPINA3, TM4SF1, MYBPC1, F3, NRN1, IFIT1, CXCL8, ISG15, DOK5, TEX10, SOX9, IFI27, PROM1, CLIC5, CFI, AKAP12, IGFBP2, ALOX5AP,
SELENOP, CD59, MX1, CHI3L2, SLN, ID4, AGT, MEF2C, GPM6B, DEFB1, MUC16, TMOD1, PITX3, GPRC5A, SPON1, LAPTM4B, PTK2, CRYAB, ADH5, LAGE3, IL6ST, CSRP3, IFITM2, CCL20, ISG20,
AP1S2, HOMER1, PDE4B, HEPH, PADI2, IFIT3, LZTS3, ERBB4, RNASET2, LMO2, ELF3, TUBB2A, LTF, MARCKS, FABP5, SERPINA1, CD200, RSAD2, SELL, FOXG1, F2RL1, AQP1, LCP1, IFI44, NREP,
TMC5, CP, OXA1L, NAB1, BCL2A1, SLC16A1, HERC6, CEACAM1, TSPAN8, IDH2, SH3BGR, PLEKHB1, AFP, CDC42, SERPINB9, SAT1, CXCL5, CLDN10, FABP7, EPCAM, FCGBP, GALNT6, ATXN1, RELB, FABP1,
HTRA1, RNF167, CCDC6, IFI16, ACTA2, SLC6A14, ASRGL1, HILPDA, TPM4, POPDC3, PI3, ASH2L, OLFML3, PHLDA1, OXTR, SCNN1A, COX7A1, OAS2, ALOX5, AREG, NIPSNAP2, SP110, PGGHG, WIPI1, PRKCQ,
ANXA3, FAM171A1, SCAMP1, ATF3, GOLT1B, IL2RG, MRPL17, GYPC, SLPI, C1QTNF3, GABARAPL2, WWTR1, IPO7, SLC15A2, KRT23, MDK, ASCL1, AOC1, STK17A, STK38L, PDZK1IP1, BTK, PDP1, AP1S1, ARID4A,
ACSF2, RRAS2, ERAP2, DDX11, REEP5, TREM1, SPIN1, CETN2, CHCHD2, ELOVL2, SLC12A2, ANK2, IFIH1, IRF7, LEPROT, BAALC, DRC9, ANXA5, ARMCX3, TSPAN7, AK1, IL1RN, LMCD1, CD86, PHF11,
RHOC, FOLR1, HSD11B2, F2R, OPTN, CEMIP, LY96, LCP2, TRIM32, CAPRIN1, DAZAP2, SET, VCAN, BBOX1, B2M, GCNT3, COQ8A, TDRD7, AQP4, COPZ2, MX2, IL17RB, EFHD1, RPP40, DAXX,
FKBP10, GAS1, POLR2D, EXOC5, ANG, SAMD9, SERPINA5, YWHAZ, NEDD9, DAPK1, ECI2, OASL, EGR3, ATP5F1C, PLSCR1, KLK10, PEG3, SLC7A7, PHYH, AZIN1, MAGT1, LRRC15, NUDT4, CAPN3, CLDND1,
ABAT, LTB, MYO1C, HACD1, C3, WFDC2, DHCR24, SOBP, ABLIM1, KLK6, TIMM22, ALB, GEM, CLDN8, ME2, IFIT2, OAT, MAGED2, ZNF277, FAM107A, MYH10, APOO, CX3CL1, RXYLT1, FMO5

Decreased expression (249):
RPS4Y1, CHAC1, CDC20, MAP7, KDM5D, WDR7, CXCL9, EIF1AY, HERPUD1, GREM1, NEFH, PAN2, SNAP25, CHGB, SCG5, TMEM176B, CCL19, FZD2, MBOAT7, SLC29A1, GRIA2, CSK, UBR4, ARNT2, LDOC1,
ADCY1, GOLGA8A, TPSAB1, CD40, GOLGA8H, KCNK3, QSOX1, ACSL1, L1CAM, TMX4, APMAP, NELL2, CHGA, FASN, VPS4B, SLTM, IRS1, PLXNB2, PRDX2, ACADVL, SAFB2, IRS2, INA, GAL, SKIC2,
CD320, RGS5, DDAH1, ODC1, NEFM, PIEZO1, RAP1GAP2, PCSK1, VAMP1, MAP3K5, WASHC4, GUSB, TMEM158, RNF19B, ATP8A1, MTA1, KIF20A, TSPAN4, RANGAP1, INPP5A, EFHD2, BCAT2, DDX3Y, DMXL2, MPRIP,
MAZ, SLC38A1, TACC3, OS9, SEZ6L2, EPB41L3, SLIT2, DCLK1, FOXM1, MICALL2, INTS1, PDIA4, FUT1, C1QB, SLC20A1, MYBL1, BASP1, KRT7, ABCA2, HYOU1, ROCK1, CYTH1, ADGRG2, CTBP2, RAPSN,
PTPN13, TENT4A, PRKCSH, NUCB1, PSCA, PLXND1, AKT1, ZZEF1, NR2F1, ABCA5, TXLNA, NMU, GTF3C1, NKG7, APLP2, USP9Y, LEPROTL1, TRPA1, PDE10A, ESPL1, COL4A5, HAUS3, GALC, UBAP2L, GTSE1,
SLC22A1, TCTA, HMGB2, DNMT1, NETO2, AMOTL2, ESYT1, IPO13, SMARCA4, MAOA, RABEP2, WASF1, NBEA, CNPY3, SERPING1, ZNF185, ADGRF5, PLA2G7, EXOSC10, TGFB1, NPTX2, CLGN, SLC4A2, H2AX, CLU,
DKFZP586I1420, RAB8A, TGFA, CKAP4, SHC1, TBC1D16, BCR, PPP3CA, KIF1A, PCGF2, CD163, COL4A6, VARS1, NXN, RTN3, SPG7, ORC1, DGCR8, PEX6, PDGFD, HIP1R, CDCA8, UPK1A, PPP2R1B, PLSCR3,
KIAA0930, OLFM1, MEST, DYNLL1, QPCT, CCNA2, LIN28A, ENPEP, PHACTR2, PLA1A, ADNP2, EFR3A, MBD2, MMP2, ALCAM, TNK2, DEGS1, U2AF2, MYBL2, HOXB6, RND3, RUNX3, COL7A1, CSAD, RNF40,
LUC7L3, TES, ENTPD4, EPHA2, SLC23A2, LRP2, SLC6A8, CEBPA, DDIT3, MTARC1, DPM3, TSPAN12, GPC1, CRISP3, SERPINB5, BMP2, ZNF804A, TRIP13, CDC42EP3, SOCS1, CARTPT, PCP4, GBA1LP, PHKA2, SETDB1,
ATP2A3, MAN2C1, TGM2, COL9A1, P2RX5, PIM1, NUP50, KANK2, CTSA, AHNAK2, PPM1E, LRRC47, HYI, PPL, DENND4B, LY6E, UBE2S, HSD11B1, GRWD1, GLOD4, RTN1, NCAPG, DPYD, PXN

Link: https://ncbi.nlm.nih.gov/gene/3001
